CPC006 SW948 6H-isoliquiritigenin-10.0
Homo sapiens, Enrichr library LINCS L1000 Chem Pert

Set type: genes differentially expressed after treatment with a drug or compound
Resource: https://clue.io/

Up-regulated or higher (120):
DDIT4, C5, FAM149B1, ASXL2, HEBP1, TCERG1, DLEC1, CLN3, ABCA5, LYRM1, CREB3L1, OGT, ELK4, RBMX, IL21R, CCKAR, OLFML2B, TRAF5, EP300, PTK2B, MBNL2, AK2, COL11A1, GPR22, GNAT1,
DBH, PHGDH, ATOX1, CCL25, ATP6V1E1, ZNF329, ADCY2, CXCR1, HSPA13, PUF60, GJB3, CLN5, DMAC2L, BNC2, MVB12B, KIRREL1, PLXDC1, NQO2, CEP97, ASB8, PIP4K2C, DNASE1L1, ARPC2, UTP14A, MELK,
HDC, ANKRD12, HTR5A, INHBE, AMZ2, LAP3, REEP5, HADHA, KIF5B, ADRB3, CDHR1, AZGP1P1, CD81, ATP2B3, GLP2R, POLD4, ATP6V1C1, HSP90B1, XYLB, ALDOC, KLHL21, GAS2, PNLIPRP1, CRBN, AHNAK,
ERLIN1, HLTF, ACTL6B, SH3BP5, ARHGAP28, NUP214, PRB1, AKAP9, XPNPEP2, ASB4, CREB1, SZRD1, ATG9A, KCNMA1, EDEM3, ARID4B, AP1M2, COL16A1, APEH, HEMK1, ADH5, HSD17B11, CDC45, APOE, CDV3,
IGHM, CARMIL1, ACAA2, B3GALT1, DNAI2, LOXL1, CDC40, ALOX5AP, LDB1, ASRGL1, ARHGEF3, ATP13A1, DICER1, DDX31, CCHCR1, HLF, ALDH3A1, CAPZA2, ACTG1, MYO1F

Down-regulated or lower (40):
- DUSP7 (dual specificity phosphatase 7)
- PHKB (phosphorylase kinase regulatory subunit beta)
- CRB1 (crumbs cell polarity complex component 1)
- COPS8 (COP9 signalosome subunit 8)
- OXA1L (OXA1L mitochondrial inner membrane insertase)
- LRRC15 (leucine rich repeat containing 15)
- B3GALT4 (beta-1,3-galactosyltransferase 4)
- SPAG7 (sperm associated antigen 7)
- CAST (calpastatin)
- GABBR1 (gamma-aminobutyric acid type B receptor subunit 1)
- IQGAP1 (IQ motif containing GTPase activating protein 1)
- CNDP2 (carnosine dipeptidase 2)
- TOX4 (TOX high mobility group box family member 4)
- DOCK9 (dedicator of cytokinesis 9)
- ACHE (acetylcholinesterase (Yt blood group))
- DNAH6 (dynein axonemal heavy chain 6)
- DHX38 (DEAH-box helicase 38)
- BAD (BCL2 associated agonist of cell death)
- ANAPC5 (anaphase promoting complex subunit 5)
- CDC25A (cell division cycle 25A)
- NUS1P3 (NUS1 pseudogene 3)
- IER3 (immediate early response 3)
- ADM (adrenomedullin)
- AGPAT4 (1-acylglycerol-3-phosphate O-acyltransferase 4)
- CD164 (CD164 molecule)
- ERBB3 (erb-b2 receptor tyrosine kinase 3)
- COL11A1 (collagen type XI alpha 1 chain)
- BZW1 (basic leucine zipper and W2 domains 1)
- NRXN3 (neurexin 3)
- COPB2 (coat protein complex I subunit beta 2)
- HNRNPL (heterogeneous nuclear ribonucleoprotein L)
- ASPH (aspartate beta-hydroxylase)
- XBP1 (X-box binding protein 1)
- EPHX2 (epoxide hydrolase 2)
- MTCL1 (microtubule crosslinking factor 1)
- BRCA1 (BRCA1 DNA repair associated)
- EIF4E (eukaryotic translation initiation factor 4E)
- CHL1 (cell adhesion molecule L1 like)
- KCND2 (potassium voltage-gated channel subfamily D member 2)
- AP3S2 (adaptor related protein complex 3 subunit sigma 2)
